# BRD-K53972329_ruxolitinib_HEPG2_24_h_0.04_um

Organism: Homo sapiens
Source: Harmonizome dataset LINCS L1000 CMAP Signatures of Differentially Expressed Genes for Small Molecules
Set type: small molecule perturbation
Association: gene-small molecule associations by differential expression of gene following small molecule perturbation
Measurement: gene expression by L1000 assay

Increased expression (74):
- GSTA4 (glutathione S-transferase alpha 4)
- CDH1 (cadherin 1)
- ANXA4 (annexin A4)
- HILPDA (hypoxia inducible lipid droplet associated)
- TMEM97 (transmembrane protein 97)
- HSDL2 (hydroxysteroid dehydrogenase like 2)
- FAM13A (family with sequence similarity 13 member A)
- HMOX1 (heme oxygenase 1)
- SEMA6A (semaphorin 6A)
- TMEM176A (transmembrane protein 176A)
- ZNF91 (zinc finger protein 91)
- SLC4A4 (solute carrier family 4 member 4)
- AKR1C3 (aldo-keto reductase family 1 member C3)
- GPER1 (G protein-coupled estrogen receptor 1)
- BLVRB (biliverdin reductase B)
- CDC20 (cell division cycle 20)
- TYR (tyrosinase)
- PRKAR2B (protein kinase cAMP-dependent type II regulatory subunit beta)
- ID2 (inhibitor of DNA binding 2)
- GDPD5 (glycerophosphodiester phosphodiesterase domain containing 5)
- CEBPA (CCAAT enhancer binding protein alpha)
- UCP2 (uncoupling protein 2)
- AKR1C2 (aldo-keto reductase family 1 member C2)
- GLUL (glutamate-ammonia ligase)
- AKR1C1 (aldo-keto reductase family 1 member C1)
- BHMT (betaine--homocysteine S-methyltransferase)
- ACSL1 (acyl-CoA synthetase long chain family member 1)
- IKZF1 (IKAROS family zinc finger 1)
- GSE1 (Gse1 coiled-coil protein)
- SDC2 (syndecan 2)
- CCN3 (cellular communication network factor 3)
- PDLIM1 (PDZ and LIM domain 1)
- TYRP1 (tyrosinase related protein 1)
- TSKU (tsukushi, small leucine rich proteoglycan)
- ANPEP (alanyl aminopeptidase, membrane)
- DEFB1 (defensin beta 1)
- MET (MET proto-oncogene, receptor tyrosine kinase)
- ABCC5 (ATP binding cassette subfamily C member 5)
- NOL3 (nucleolar protein 3)
- GPX3 (glutathione peroxidase 3)
- PBLD (phenazine biosynthesis like protein domain containing)
- BDH2 (3-hydroxybutyrate dehydrogenase 2)
- 1060P11.3
- SCD (stearoyl-CoA desaturase)
- MLANA (melan-A)
- APOC1 (apolipoprotein C1)
- PHYH (phytanoyl-CoA 2-hydroxylase)
- VAMP8 (vesicle associated membrane protein 8)
- LIMCH1 (LIM and calponin homology domains 1)
- DDC (dopa decarboxylase)
- DCT (dopachrome tautomerase)
- AUTS2 (activator of transcription and developmental regulator AUTS2)
- FAR2 (fatty acyl-CoA reductase 2)
- DAPK1 (death associated protein kinase 1)
- P3H2 (prolyl 3-hydroxylase 2)
- SESN1 (sestrin 1)
- ALOX15B (arachidonate 15-lipoxygenase type B)
- CAT (catalase)
- ADD3 (adducin 3)
- RETREG1 (reticulophagy regulator 1)
- HMGCS1 (3-hydroxy-3-methylglutaryl-CoA synthase 1)
- PCK1 (phosphoenolpyruvate carboxykinase 1)
- ANK3 (ankyrin 3)
- AHNAK (AHNAK nucleoprotein)
- TMEM176B (transmembrane protein 176B)
- EGFR (epidermal growth factor receptor)
- UGDH (UDP-glucose 6-dehydrogenase)
- PPFIBP2 (PPFIB scaffold protein 2)
- CLIC5 (CLIC family member 5)
- SLC26A3 (solute carrier family 26 member 3)
- TMT1A (thiol methyltransferase 1A)
- ERBB2 (erb-b2 receptor tyrosine kinase 2)
- SEMA3C (semaphorin 3C)
- MFAP3L (microfibril associated protein 3 like)

Decreased expression (67):
- SQOR (sulfide quinone oxidoreductase)
- SMTN (smoothelin)
- VIM (vimentin)
- TFF1 (trefoil factor 1)
- EGFL6 (EGF like domain multiple 6)
- FGFR1 (fibroblast growth factor receptor 1)
- ELK3 (ETS transcription factor ELK3)
- IER3 (immediate early response 3)
- CCN1 (cellular communication network factor 1)
- APOD (apolipoprotein D)
- TMPRSS3 (transmembrane serine protease 3)
- CHD1 (chromodomain helicase DNA binding protein 1)
- LCN2 (lipocalin 2)
- ITGB5 (integrin subunit beta 5)
- MAP2K3 (mitogen-activated protein kinase kinase 3)
- CTPS1 (CTP synthase 1)
- SERPINB2 (serpin family B member 2)
- STK10 (serine/threonine kinase 10)
- DUSP6 (dual specificity phosphatase 6)
- FHL2 (four and a half LIM domains 2)
- RRP12 (ribosomal RNA processing 12 homolog)
- SLC2A3 (solute carrier family 2 member 3)
- CALD1 (caldesmon 1)
- ZBTB18 (zinc finger and BTB domain containing 18)
- FOSL1 (FOS like 1, AP-1 transcription factor subunit)
- INPP1 (inositol polyphosphate-1-phosphatase)
- KCTD12 (potassium channel tetramerization domain containing 12)
- TM4SF1 (transmembrane 4 L six family member 1)
- THBS1 (thrombospondin 1)
- TACSTD2 (tumor associated calcium signal transducer 2)
- COL11A1 (collagen type XI alpha 1 chain)
- TIAM1 (TIAM Rac1 associated GEF 1)
- PRNP (prion protein (Kanno blood group))
- STEAP1 (STEAP family member 1)
- ODC1 (ornithine decarboxylase 1)
- SERPINE1 (serpin family E member 1)
- MMP9 (matrix metallopeptidase 9)
- LIF (LIF interleukin 6 family cytokine)
- CCNE2 (cyclin E2)
- PDLIM5 (PDZ and LIM domain 5)
- IPO13 (importin 13)
- PFKP (phosphofructokinase, platelet)
- TGFBR2 (transforming growth factor beta receptor 2)
- IGF1 (insulin like growth factor 1)
- DUSP5 (dual specificity phosphatase 5)
- SVIL (supervillin)
- CYTL1 (cytokine like 1)
- WT1 (WT1 transcription factor)
- EMP1 (epithelial membrane protein 1)
- CLDND1 (claudin domain containing 1)
- LAMP5 (lysosome associated membrane protein 5)
- MAFF (MAF bZIP transcription factor F)
- GLRX (glutaredoxin)
- ICAM1 (intercellular adhesion molecule 1)
- GYG1 (glycogenin 1)
- CSGALNACT1 (chondroitin sulfate N-acetylgalactosaminyltransferase 1)
- PTGDS (prostaglandin D2 synthase)
- PERP (p53 apoptosis effector related to PMP22)
- SCG5 (secretogranin V)
- LEF1 (lymphoid enhancer binding factor 1)
- MSLN (mesothelin)
- SPARC (secreted protein acidic and cysteine rich)
- SYT1 (synaptotagmin 1)
- MCAM (melanoma cell adhesion molecule)
- IGFBP7 (insulin like growth factor binding protein 7)
- ERG (ETS transcription factor ERG)
- ANXA3 (annexin A3)
